Organism: Homo sapiens
Source: Enrichr library LINCS L1000 Chem Pert Consensus Sigs
Set type: genes differentially expressed after treatment with a drug or compound
Resource: https://maayanlab.cloud/sigcom-lincs/#/Download

Up-regulated or higher (246):
ABCC5, ACAD8, ADCY1, ADGRL2, AFF1, ANK3, ANKRD49, ANXA4, AOPEP, ARG2, ARHGEF10L, ARMCX5, ASPN, AURKB, BEX1, BLNK, BNIP3, BST2, C4BPA, C4BPB, C7, CADM1, CALCA, CASP3, CAST,
CCDC86, CCL19, CCL21, CCNG2, CD14, CDA, CDC42EP3, CDH1, CEACAM5, CEP55, CFD, CHEK1, CHGB, CHORDC1, CILP, CLDN4, CLEC7A, COL15A1, COL1A1, COL4A3, CPE, CRABP2, CRISPLD2, CRTC3, CTSH,
CUX1, CXADR, CXCL14, CXCL2, CXCL8, CXCL9, DACH1, DACT1, DCN, DNA2, DPYSL3, DTX4, DUSP5, E2F8, EIF3B, EIF4G1, ELP1, ESRP2, ETS2, EXPH5, EXT1, FBLN1, FBXO21, FEN1, FGG,
FZD2, GAPDH, GAS2, GCG, GNAL, GNPDA1, GOLGA8A, GOT1, GPATCH8, GPX2, GRB14, GRWD1, GSTM3, GSTT1, GTSE1, HAUS3, HMGB3, HNRNPA0, HOXB2, HOXB6, HOXC10, HOXC6, ID1, IDE, IDH3A,
IGFBP4, IGFBP5, IGFBP6, IMP3, IMPA2, INA, INAVA, INPP5A, IRS1, ISG15, ISG20L2, ITGA8, ITGB1BP1, JCHAIN, KCNAB2, KHNYN, KIF11, KIF1A, KIF23, KLC2, KRT18, L1CAM, LAMB1, LAP3, LGALS3BP,
LGR4, LUM, MAEA, MAGEA12, MAGEA3, MAGEA6, MAP7, MED17, MGP, MMP2, MPPED2, MRM2, MS4A6A, MX1, MXRA5, MYLK, NAA40, NAMPT, NAXD, NBPF10, NCAPD3, NDNF, NEFH, NEFM, NFKBIA,
NKX2-1, NOTCH3, NR2F1, NR2F2, NREP, OIP5, OLFM1, PAFAH1B1, PARP2, PBX3, PCP4, PCSK1, PDGFD, PDLIM2, PEG10, PELO, PFN2, PGAM1, PHACTR2, PLBD1, PLK1, PLK2, PLPP1, PLS3, PMM2,
POGK, POLG2, POLR3G, POSTN, PPARGC1A, PPFIBP2, PPL, PPP2R1B, PTCH1, PTEN, PTGIS, PTGS2, PTP4A1, PUDP, QPCT, RAB25, RAB38, RAP1GAP2, RBM47, RCAN2, REC8, RGS5, RHOB, RHOBTB3, RIOX2,
RNF128, RUSC1, S100P, SCG2, SCGN, SEC14L1, SELENOP, SEMA3C, SERPINB4, SFTPB, SIDT2, SLC16A6, SLC19A2, SLC38A1, SLC39A6, SLC6A14, SLCO4A1, SMS, SNAP25, SORBS2, SOX4, SPINK1, SPRY1, STAT6, STC1,
STK26, SUCLA2, TAGLN, TGM2, THY1, TICAM1, TNS3, TPD52, TRAPPC4, TSPYL5, TTC39A, TXNDC9, TYMP, UBE2D1, UBQLN2, VAMP1, VPS72, ZBED4, ZBED5, ZNF232, ZNF512B

Down-regulated or lower (242):
ABCC4, ABCG2, ABHD6, ACE2, ACOT9, AGTR1, AK4, AKAP12, ALCAM, ALDH6A1, AMACR, AMDHD2, ANXA1, ANXA3, AQP1, AQP9, ARHGAP25, ARHGEF6, ASCC3, ASS1, ATF6, ATP1A1, ATP2B4, ATP6V1H, AZGP1,
B4GALT5, B9D1, BAALC, BBOX1, BCHE, BHLHE41, BICD1, C1QTNF3, CA2, CAMP, CAV1, CAV2, CD200, CD34, CD40, CD53, CD59, CDH2, CDK14, CDK17, CDYL, CFI, CHI3L1, CHST11, CIAO3,
CLCN3, CLEC5A, CLU, CNN3, CNOT4, COQ8A, CRAT, CSNK2A2, CSPG5, CST7, CX3CL1, CYP1A1, CYP27A1, CYTL1, DCHS1, DCXR, DEFB1, DIPK1A, DIRAS3, DNAJC1, DNAJC12, DOCK4, DOK5, DRC9, DYNLT1,
EFHC2, EFNB2, EGR1, EIF5A, ELOVL5, EMP1, EMX2, EPB41L2, EPHB2, ERG, ERGIC3, EVI2A, F3, FABP7, FAM171A1, FAR2, FBN2, FPGS, FUT8, GALNT1, GALNT7, GAP43, GFAP, GFPT2, GPX1,
GRB7, GSTZ1, GYPC, HAT1, HPGDS, HSD11B1, HSPA12A, HSPA2, HTRA1, IGLL1, IKZF1, IQCK, IRS2, ITGA6, ITGB4, ITM2A, KCNN3, KCNN4, KHDRBS3, KLF2, KLK11, KLK5, KMO, KRCC1, KRT15,
LAMC1, LCN2, LIG1, LOX, LPL, LTF, LZTFL1, MAGED2, MAOB, MAPKAPK2, ME1, METRN, MLF1, MMP19, MMRN1, MNAT1, MSR1, MSRA, MYBPC1, MYO6, NAB1, NEBL, NKX2-2, NLGN1, NLRP2,
NMU, NR0B1, NR3C1, NRCAM, NRIP3, NT5E, NXT2, OLR1, OPTN, OXTR, PADI2, PCNA, PCOLCE2, PDE4B, PDGFA, PDLIM4, PECR, PENK, PEX6, PGLYRP1, PHYH, PIK3C3, PIP, PLCB1, PLOD2,
PLTP, PPP2R3A, PPP2R3C, PRDX6, PRKCA, PRKCQ, PRKD1, PRSS21, PSMB7, PTPRE, PXDN, PXMP2, QSOX1, RAMP1, RBKS, RGCC, RIN2, RNASE1, RNASET2, RNF167, RPP40, S100A8, S100A9, SAT1, SCGB2A2,
SEC14L2, SERHL2, SERPINE2, SKP1, SLAMF7, SLC12A2, SLC16A4, SLC17A3, SLC1A1, SLC22A4, SLC2A5, SLC4A4, SLC7A11, SOX17, SOX9, SPAG6, SRC, SRGN, SSR3, STAR, STK32B, STOM, TARBP1, TCF12, TEX10,
TFPI, TGFBR2, TM6SF1, TMEM231, TNFAIP6, TNFRSF12A, TOX, TRAF3IP2, TREM2, TSPAN3, UGT2B28, WT1, WWTR1, YPEL5, ZFP36, ZNF395, ZNF423

Gene list: Atrasentan
